# Genes Down-Regulated In NLS144 Changed Genes In Cerebellum Of S25 HD Mice GSE3248

Organism: Homo sapiens
Source: Enrichr library HDSigDB Human 2021
Set type: gene signatures collected for Huntington's disease research
Resource: https://www.hdinhd.org/

Genes (61):
RASL11B IGFBP5 COL18A1 FAM117A CA8 ID2 RFLNB ITPR1 INPP5A CERK YWHAH PCP4 KCTD12 PDXDC1 PCP2 ZDHHC14 NPTX1 FAM107B CAMK4 BDNF DOC2B NR4A2 PDIA6 KCNA6 CACNA1G
PDE9A SEMA7A PRKCG PPP1R17 PRL LINC02210-CRHR1 KITLG FGF7 CCDC28B TMEM119 NAB2 CCK RYR1 RGS8 NSG1 RMDN3 EOMES SNRK SYCP1 ATL2 HOMER3 HPCAL1 SLC1A6 CREG1 PDXDC2P
GRID2 ATP2A2 PATJ RNF19B CALB1 ATP2A3 CRHR1 SPTBN2 ERP29 PLEKHO1 BTBD3

Study: GSE3248
